Organism: Mus musculus
Source: Enrichr library Gene Perturbations from GEO
Set type: genes differentially expressed after knockdown, knockout, mutation or overexpression of the named gene
Resource: http://www.ncbi.nlm.nih.gov/geo/

Up-regulated or higher (339):
1110059G10Rik 1200015M12Rik 3930401B19Rik Abhd17b Acbd5 Acot9 Actb Actg1 Actr3 Adam9 Adgrg3 AI467606 Aifm1 Aldh9a1 Alox5ap Ap3s1 App Arhgdib Asah1 Atp5f1a Atp5f1b Atp5pb Atp6ap2 Atp8b4 B2m
B4galt6 Bach1 Baz1a Bcap29 Bpnt2 C78339 Calm2 Calr Capza1 Capza2 Casp1 Casp8ap2 Cat Cbfb Ccne2 Ccng1 Cct2 Cct5 Cct6a Cd164 Cd1d1 Cd24a Cd47 Cd69 Cdk1
Cfl2 Cggbp1 Chchd4 Chil3 Clic4 Cnep1r1 Cnot6 Cnot7 Cpa3 Creg1 Cst7 Ctnnb1 Ctsg Ctsh Ctsz Cyba Cyc1 Cyfip1 D17H6S56E-5 Ddx1 Ddx39a Ddx3x Ddx3y Ddx5 Dek
Dhx15 Dipk1a Dnajb9 Dnajc7 Dstn Dynlt3 E430024C06RIK Ect2 Eif2s1 Eif3e Eif3i Eif4g2 Elovl5 Emb Emc10 Emilin2 Eno1b Erlin1 Ero1a Evi5 Exosc9 Fam120a Fam3c Fbxl5 Fcgr2b
Fcgr3 Fhip2b Fkbp1a Fndc3a Fndc3b Fth1 Fubp3 Gbp3 Gbp7 Gcnt1 Gdi2 Gfi1 Ginm1 Glod4 Gm10401 Gm13430 Gm16374 GM19420 Gm19579 Gm2710 Gm3150 Gm5526 Gm7334 Gm8203 Gmnn
Gnl3 Grn Gstm1 Gsto1 Gxylt1 Gyg1 H2-Q7 H2-T11-ps H3f3b Hadhb Hdc Hexb Hmga2 Hmgcs1 Hnrnpa0 Hnrnpa2b1 Hnrnpa3 Hnrnpdl Hnrnpk Hnrnpll Hoxa9 Hp Hp1bp3 Hprt1 Hsd11b1
Hsp90b1 Hspa5 Idh3g Ifi30 Ifitm1 Ifitm3 Ifrd1 Igfbp4 Itgav Itgb2 Itm2b Itpripl2 Kat2b Kcnk6 Kdm2b Khdrbs1 Klhl5 Kpna2 Lamp2 Lamtor3 Lbr Lcor Ldhb Lgals1 Lgals3
LOC100503721 LOC100504949 Lonrf1 Lpgat1 Lrrfip1 Luc7l3 Lxn Lyz1 Lyz2 Macroh2a1 Mad2l1 Magt1 Man2a1 Manf Map3k5 Mapre2 MARC2 Mcpt8 Mdh2 Metap2 Mgst2 Milr1 Mmadhc Mob4 Mgat2
Morf4l1 Morf4l1-ps1 Mtpn Myl12a Myl12b Nab1 Ncf1 Ncf4 Ndufv2 Nptn Olr1 P4hb Paip2 Pbk Pcmt1 Pcnp Pdcd10 Pde3b Pdhb Pdia3 Pgam1 Pgk1 Pgrmc1 Pim1 Pla2g4a
Plin2 Ppib Ppid Ppp1cc Ppp2ca Ppp4r1 Prdx1 Prdx5 Prg2 Prom1 Psma3 Psma6 Psmc2 Psmc6 Psmd14 Ptgr1 Ptpn12 Ptprc Lars1 Purb Pxylp1 Pygl RAB1 Rab11a Rab14
Rab38 Rab5a Rab8b Rab9 Ran Rbbp7 Rbm7 Rbms1 Rell1 Retreg1 Riok3 Rnaset2b Rpl11 Rpl39-ps1 Rpn1 Rps6ka3 Rrm2 S100a11 S100a8 S100a9 Sar1b Sarnp Sdcbp Sec11c Sec23a
Sec24a Selenop Sell Septin7 Serpinb1a Sh3bgrl Shisa5 SIGLEC5 Skp1 Skp2 Gda Slc39a1 Slc40a1 Slco4a1 Smad4 Smc4 Snx5 Spcs3 Spn Srgn Srsf6 Stt3a Sucla2 Sypl1 Tab2
Taf9-ps Tcp1 Tent4b Tent5a Tgoln1 Tm9sf2 Tmed5 Tmem123 Tmem165 Tmem176b Tmem71 Tmsb4x Tmx1 Tmx4 Tnrc6a Tomm20 Tpm4 Trap1 Trem3 Tsg101 Ttc13 Tuba1a Twf1 Txnl1 Uba2
Uba3 Ube2a Uqcrc2 Vamp3 Vbp1 Vdac2 Vdac3 Vim Vps4b Xpc Ybx3 Ywhah Zbtb18 Zfp367

Down-regulated or lower (261):
1110038B12Rik, 2700079J08Rik, Ahcy, Akr1a1, Akr1b1, Amd1, Anapc13, Anp32b, Arpc1b, Atic, Atp5mc3, Atp5me, Atp5mf, Atp5pf, BC035044, BC094435, Bccip, Bex6, Bhlhb9, Birc5, Blmh, Bloc1s2, Cd52, Cdipt, Chdh,
Cisd1, Cks1b, Clec4a2, Cnbp, Cnpy4, Cox4i1, Cox6b1, Cox7a2, Cox7a2l, Ctbp1, Ctss, Cybb, Dazap2, Dmac1, Eef1a1, Eef2, Eid1, Eif1, Eif1b, Eif3f, Eif4a2, Eif5a, Emg1, Exosc7, F13a1,
Fam107b, Fau, Fdx1, Ftl1, Gar1, Gas5, Gatd3a, Glrx5, Gm10269, Gm10335, Gm10709, Gm11847, Gm12191, Gm12508, Gm13363, GM3601, Gm5643, Gm5805, Gm6788, Gm8225, Gm9790, Gmfg, Gng10, Gpx1, Gtf3a,
H2ac23, H2ax, Hacd1, Hax1, Hint1, Hmgn1, Hmgn2-ps1, Hnrnpm, Hnrnpu, Hpf1, Hsp90ab1, Hspa8, Hsph1, Ifi209, Impdh2, Irf8, Ivns1abp, Klf4, Klhl9, Klrb1f, Kxd1, Lamtor1, Lamtor5, Ldha, Limd2,
Llph, LOC100044627, LOC100048552, LOC100503055, LOC100505062, LOC630855, Lpar6, Lpl, Lsm4, Lsm5, Ly86, Malat1, Mapkapk3, Mcts1, Mndal, Mrpl18, Mrpl24, Mrps18c, Ms4a6c, Mtm1, Mtmr9, Naa38, Nap1l1, Nap1l4, Ndufa1,
Ndufa2, Ndufa8, Ndufb10, Ndufb11, Ndufb3, Ndufb7, Nhp2, Noazfp, Npm3-ps1, Nucks1, Nudc, Oaz1, Oaz1-ps, Odc1, Pcbp1, Pclaf, Pfdn6, Phf5a, Plac8, Pnp2, Polr2g, Ppa1, Psenen, Psmc4, Ptges3,
Ptma, Ptp4a2, Rab5if, Rbmxl1, Rfc5, Rgs19, Romo1, Rpl10a, Rpl12, Rpl13, Rpl14, Rpl14-ps1, Rpl17-ps10, Rpl18, Rpl18a, Rpl19, Rpl21, Rpl22, Rpl22l1, Rpl24, Rpl26, Rpl27, Rpl27a, Rpl28, Rpl31-ps12,
Rpl32, Rpl34, Rpl35a, Rpl36, Rpl36al, Rpl36a, Rpl37a, Rpl37rt, Rpl38, Rpl7, Rpl7a, Rpl8, Rplp0, Rplp1, Rplp2, Rps10, Rps11, Rps14, Rps15, Rps15a, Rps16-ps2, Rps17, Rps18-ps6, Rps19, Rps2, Rps20,
Rps21, Rps23, Rps24, Rps26, Rps27l, Rps27rt, Rps28, Rps29, Rps3a1, Rps4x, Rps5, Rps6-ps2, Rps7, Rps9, Rwdd4a, Rxrb, Saraf, Sec61b, Selenoh, Sem1, Serp1, Set, Sf3b6, Slc25a4, Slfnlnc,
Slirp, Slpi, Smim14, Snhg6, Snhg8, Snord104, Snrpd2, Snrpe, Snrpf, Snrpg, Snx3, Sod1, Sp1, Srp72, Srp9, Srsf5, Srsf9, Sub1, Supt16, Syce2, Tceal9, Tes3-ps, Tfdp1, Tipin, Tma7,
Tmem14c, Tomm6, Trmt112, Tyrobp, Ufc1, Ugdh, Uqcrb, Vcp, Vps28, Xlr4c

Gene list: Dicer1 KO mouse GSE35844 sample 611
Study: GSE35844
